# CPC006 SW948 6H-elesclomol-10.0

Organism: Homo sapiens
Source: Enrichr library LINCS L1000 Chem Pert
Set type: genes differentially expressed after treatment with a drug or compound
Resource: https://clue.io/

Up-regulated or higher (160):
KIF17 UTP14A MELK ITGA2B PKP3 MYO10 NPHS1 SYNRG SULT1E1 LOC100508797 C5 DEXI SYNGR3 NEU2 MT1G P2RY14 PMP22 MAP2K2 LAMP2 MEIS3P1 CPA2 PTK2B ODR4 ST3GAL6 ITGB3
SLC14A2 P2RY2 CD81 DECR2 EPS15 GINS3 LAPTM5 DICER1 PPFIBP2 CCKAR JAK2 PRPSAP2 HBB NCR3 BCL7C ENSA CYP51A1 ADRA1A BIRC3 LOX EPOR LDB3 NR2F6 KAT8 TCF12
KDM5B PREPL TERF1 SHTN1 LY75 IGHMBP2 PTMA UBE2C PATJ ICE1 RBCK1 IL16 HSP90B1 PLIN3 PAX8 TANC2 EID1 PRPF4 APBA1 ADCYAP1 ANKRD12 LDB1 CLU ERLIN1 NPAS2
LOXL2 LRRC41 EP300 LOC100507619 TGFBR2 KCNJ12 UNC93B1 OAT HUNK ZNF329 XK CFH RARB HLF DCN ERGIC3 ESD TM9SF2 IGFALS UBAP2L ADH5 ERG AHCYL2 KDM4A IDH3A
ARIH1 APOE CARMIL1 MVB12B EDEM3 DYNC1LI2 DCAF11 BMP10 DMWD CDO1 IL17RC UBR7 PSG3 CTBP2 FOXC2 CBLL1 CD40 PNLIPRP2 NABP1 P4HA2 INVS AP1M2 CYCS CDHR1 COX7C
GFAP BLTP1 ATOSB BBS4 DDX42 KRT4 CCND2 CEP68 ARHGEF16 IFT81 CLN3 CCP110 CRBN HTR5A MIA2 HAX1 KCNMA1 CAPN10 PRCP PRDM5 RTN3 MTMR7 HLTF EHD2 PPIA
NBR1 MLN TM4SF1 ASAP2 HEBP1 PHC1 RNF34 APEH NPBWR2 C2CD5

Down-regulated or lower (65):
ABHD2, ADCY2, ADGRB3, ADM, ADPRH, AMACR, AP3S2, ARF1, ARFIP1, ARID4A, ARPP19, ASAP3, ASPH, ATG3, ATXN7L1, BAHCC1, BCL7A, BDH2, BMP1, BRD4, CACNB1, CAPRIN2, CCL13, CCL18, CCL5,
CD209, CETN3, CHCHD7, CHD3, CHI3L1, CHKA, CIB2, CMPK1, CPNE3, CROCC, CUL3, DAXX, DDX17, DEPDC5, DHRS9, DKC1, DLG3, DOK2, EGFR, EHD1, EHMT1, ETHE1, FBN1, FKBP4, GABRR2,
GOLGA2, GOLPH3L, GTSE1, GUCY1B1, HROB, IKBKE, ITGBL1, LINC00652, PAK6, PRKACA, RETREG2, RUVBL1, SINHCAF, SPAG7, TRIB1
